Organism: Homo sapiens
Source: Enrichr library LINCS L1000 Chem Pert
Set type: genes differentially expressed after treatment with a drug or compound
Resource: https://clue.io/

Up-regulated or higher (70):
- ABAT (4-aminobutyrate aminotransferase)
- ARL4A (ARF like GTPase 4A)
- ASS1 (argininosuccinate synthase 1)
- ATF3 (activating transcription factor 3)
- CAPN2 (calpain 2)
- CCN1 (cellular communication network factor 1)
- CCNA1 (cyclin A1)
- CD3D (CD3 delta subunit of T-cell receptor complex)
- CDKN1A (cyclin dependent kinase inhibitor 1A)
- COMP (cartilage oligomeric matrix protein)
- CXCL13 (C-X-C motif chemokine ligand 13)
- DDAH1 (dimethylarginine dimethylaminohydrolase 1)
- DDB2 (damage specific DNA binding protein 2)
- EGR1 (early growth response 1)
- EGR2 (early growth response 2)
- EPB41L4B (erythrocyte membrane protein band 4.1 like 4B)
- FAS (Fas cell surface death receptor)
- FDXR (ferredoxin reductase)
- FHL2 (four and a half LIM domains 2)
- GADD45A (growth arrest and DNA damage inducible alpha)
- GDF15 (growth differentiation factor 15)
- GOLM1 (golgi membrane protein 1)
- H1-2 (H1.2 linker histone, cluster member)
- H2AC6 (H2A clustered histone 6)
- H2BC10 (H2B clustered histone 10)
- H2BC12 (H2B clustered histone 12)
- H2BC12L (H2B clustered histone 12 like)
- H2BC5 (H2B clustered histone 5)
- H2BC6 (H2B clustered histone 6)
- H2BC7 (H2B clustered histone 7)
- H2BC9 (H2B clustered histone 9)
- H4C8 (H4 clustered histone 8)
- HBEGF (heparin binding EGF like growth factor)
- HMGCS1 (3-hydroxy-3-methylglutaryl-CoA synthase 1)
- HMOX1 (heme oxygenase 1)
- HSPA4L (heat shock protein family A (Hsp70) member 4 like)
- IER5 (immediate early response 5)
- INHBA (inhibin subunit beta A)
- IRS2 (insulin receptor substrate 2)
- LIMCH1 (LIM and calponin homology domains 1)
- MAFF (MAF bZIP transcription factor F)
- MARCHF3 (membrane associated ring-CH-type finger 3)
- ME2 (malic enzyme 2)
- NEFH (neurofilament heavy chain)
- NPR3 (natriuretic peptide receptor 3)
- PALLD (palladin, cytoskeletal associated protein)
- PDGFC (platelet derived growth factor C)
- PLK2 (polo like kinase 2)
- PTGDS (prostaglandin D2 synthase)
- PTGER4 (prostaglandin E receptor 4)
- PTP4A1 (protein tyrosine phosphatase 4A1)
- RGS2 (regulator of G protein signaling 2)
- RHOV (ras homolog family member V)
- RND3 (Rho family GTPase 3)
- RPS11 (ribosomal protein S11)
- RPS27L (ribosomal protein S27 like)
- RRAGD (Ras related GTP binding D)
- SATB2 (SATB homeobox 2)
- SESN1 (sestrin 1)
- SFRP4 (secreted frizzled related protein 4)
- SLC30A1 (solute carrier family 30 member 1)
- SOX9 (SRY-box transcription factor 9)
- SQSTM1 (sequestosome 1)
- TIPARP (TCDD inducible poly(ADP-ribose) polymerase)
- TM9SF3 (transmembrane 9 superfamily member 3)
- TNFRSF10B (TNF receptor superfamily member 10b)
- TNFRSF12A (TNF receptor superfamily member 12A)
- TRIAP1 (TP53 regulated inhibitor of apoptosis 1)
- TWIST1 (twist family bHLH transcription factor 1)
- ZMAT3 (zinc finger matrin-type 3)

Down-regulated or lower (54):
PIK3R1 HS3ST1 LEF1 COPS7A COL6A3 SPRR1A AKR1C1 CD59 ATP2B4 PIK3R4 CALM3 MLLT11 CXCL5 HMGA2 FABP4 CDK1 AKR1C2 MPZL2 TF PCP4 PBX1 SPRR3 S100P TUBB CKAP4
CD200 COL1A2 FOXG1 CALR PGM1 KRT13 KRAS NPY1R FASN CSTA INSIG1 ALDH1A1 ASRGL1 ADGRG6 B4GALT5 KANK1 ANO1 TM4SF1 TACSTD2 S100A9 CRELD2 TOP2A S100A8 COL4A1 TNFSF10
AQP1 LCN2 CA12 BCL11A

Gene set: LJP007 A375 24H-tivantinib-0.37
